Organism: Homo sapiens
Source: CM4AI KOLF21J CRISPRi Gene Perturbation Atlas, Harmonizome

Up-regulated genes (342):
ABCC3, ABCF1, ABHD1, ACP5, ADCY10, ADIRF, AIF1, AJAP1, AKR1D1, ALDH1L1, ALDH3B1, ALLC, ANAPC2, ANGPTL3, ANTKMT, ANXA9, APOBEC3D, APOD, AREG, ARHGAP24, ATAD5, ATP23, ATP2B3, ATP6V0C, AZU1,
BCAN, BGLAP, BLNK, BMP8A, BRD8, BTN3A2, BTNL3, C16orf54, C17orf100, C17orf113, C19orf38, C3orf62, CACNA1I, CACUL1, CAGE1, CAPN5, CAPN6, CAPN9, CATSPERH, CBX3, CCDC158, CCDC187, CD86, CDC42, CDH15,
CDK3, CDKL4, CEACAM21, CHAD, CHCT1, CHD2, CHMP4B, CHRAC1, CHRNG, CIART, CITED1, CLCF1, CMYA5, CNOT1, COX6A2, COX7B2, CPED1, CPTP, CRB2, CRTC2, CSRP1, CTSD, CXCL1, CXCR2, CXorf58,
CYP46A1, CZIB, DCAF12L1, DCLK3, DCUN1D3, DGAT2L6, DGUOK, DHDH, DHFR2, DPY30, DRC5, EBF1, EFNA1, EGFL8, EMCN, ENKD1, EPHA3, EXOSC8, F12, F13A1, FAM50B, FBXL20, FBXL5, FBXO2, FERMT3,
FGF8, FNDC5, FOXJ2, GABRE, GAL3ST1, GFRA2, GFY, GID8, GJD3, GLT1D1, GP1BA, GPER1, GPHA2, GPR135, GPR34, GSG1, GSTM4, H2BC10, H2BC17, H2BC26, H4C12, H4C13, H4C2, H4C4, HACL1,
HHIPL2, HMGCL, HNF4A, HPR, HPS6, HSPB2, HTRA2, HTRA3, HYAL1, HYPK, IFT172, IGSF10, IKZF1, IL19, IL1R1, ILDR2, INHA, INPP5J, INTS6, IQUB, JMJD6, JOSD2, KAT2A, KCNE3, KCNG2,
KCNK17, KIAA0586, KIF2B, KLRB1, LAG3, LBHD1, LBP, LCN12, LIX1, LOC114841035, LRRC37B, LRRK1, LTB, LY6G5C, MAD2L1BP, MAIP1, MAJIN, MAMDC4, MANSC4, MAOB, MAP3K19, MAPDA, MASP2, MATCAP2, MATN1,
MEIOC, MEPE, METAP2, MIIP, MMAA, MOK, MTMR11, MTNR1A, MXRA8, MYH2, MYO7A, MZF1, MZT2A, NAP1L5, NAPSA, NCMAP, NECAB2, NECTIN4, NEIL1, NGF, NHLRC1, NLRP2, NOB1, NOP16, NOTCH1,
NOXO1, NPAP1, NPAS1, NPPB, NUDCD3, NUP205, OOSP3, OR2A14, OR5A1, OTUD1, OVCH2, OXGR1, OXSM, PADI3, PAX7, PBX2, PCDHGA12, PCK2, PDCD11, PDE6G, PDGFRL, PGR, PHEX, PHF20L1, PIGZ,
PKNOX1, PLET1, PNMA6A, PODNL1, PPP1R27, PPP1R3C, PRDM6, PROM2, PRR14, PRR4, PSMB7, PTGER4, PTPN22, PUF60, PVALEF, QRFP, RARB, RASGRP3, REEP4, RERG, RHOV, RNASE6, RNF224, RPEL1, RPL38,
RSPH10B2, RTP1, RUMY1, RUNDC3B, S100B, S1PR1, SAMD10, SBK2, SCGB3A2, SCNN1G, SEMA3B, SERINC5, SFN, SFT2D1, SGTA, SHISA7, SINHCAF, SLC16A8, SLC25A1, SLC26A4, SLC26A8, SLC28A1, SLC35D3, SLC45A1, SLC5A11,
SLC5A4, SLC61A1, SMAD9, SMARCE1, SMIM10, SMIM45, SMIM47, SOSTDC1, SPACA9, SPARCL1, SPATS1, SPECC1, SPINK1, SPMIP1, SSH3, STK3, STMP1, SUSD5, SVOPL, TAF4B, TAS2R30, TBX6, TCEA1, TCEA2, TCIRG1,
TCP11L2, TDRD12, TEX30, TGM6, TMC1, TMEM117, TMEM204, TMEM225B, TMEM255B, TMEM272, TMEM80, TNFRSF10C, TNNI1, TNS2, TOMM40L, TRAF6, TRAPPC14, TSSK3, TTLL8, UBALD1, USP51, UTS2B, VARS2, VEGFC, VSTM1,
WAS, WBP2NL, WHR1, XYLT2, ZHX1, ZNF181, ZNF256, ZNF319, ZNF446, ZNF490, ZNF567, ZNF570, ZNF622, ZNF738, ZNF77, ZNG1F, ZSWIM1

Silenced gene: BCKDHA
